Silenced gene: SEH1L
Species: Homo sapiens
Database: CM4AI KOLF21J CRISPRi Gene Perturbation Atlas, Harmonizome

Up-regulated genes (375):
A4GALT ABCC12 ABCD1 ABLIM2 ACAP3 ACP2 ACP3 ACTR6 ADAP1 ADGRA1 ADGRF5 ADRA1A AGAP9 AK7 AKAP8 AKR1E2 ALDH1A1 ALOX12 ALPK1 AMZ1 ANGPTL4 AP5B1 APOBEC3F ARHGDIG ARHGEF6
ARL9 ARRDC2 ASB17 ATP10B BAALC BDKRB2 BDNF BICC1 BLACAT1 BPIFB1 BPNT2 C16orf54 C19orf73 C1QTNF7 C22orf23 C2CD4D C2orf72 C5orf63 CACNG4 CAMK2A CASK CATSPER4 CC2D1B CCDC15 CCDC6
CCDC70 CCDC73 CCK CD164L2 CDC25B CDC50B CDH22 CDH6 CDK3 CDKN2D CEND1 CENPVL3 CFAP53 CFAP61 CFAP65 CFAP90 CHRNA9 CLDN19 CLEC19A CLRN1 CLVS1 CNBD2 CNGB1 CNNM4 CNTN3
CNTNAP1 CORO1C CPEB1 CPNE5 CRELD1 CRIP2 CRISPLD2 CTDSP1 CYB5R1 DACT3 DBH DCDC2 DCUN1D3 DERPC DFFB DIO2 DLX5 DNAI3 DOCK10 DOK6 DSG3 DSTYK DTX4 DUSP13B DUSP9
DYNLT2 E4F1 ECE2 EIF3D ELOVL1 EMILIN1 EPO EPOR ERMAP ERV3-1 ESPN ESYT3 ETNPPL EXOC6B FAAH FBXO24 FCGBP FER1L5 FGF9 FIZ1 FKBP1C FKBPL FMNL1 FPR2 FRMD1
FTCD G2E3 GALE GBA1 GFI1 GHDC GJC3 GPHRA GPR12 GPR146 GPR87 GPRC5D GSTM3 HACL2 HAPSTR2 HAUS3 HELQ HEY1 HGF HLA-DRB1 HSD17B7 HSPA14 ICAM1 IGF1 IGSF22
IKZF1 IL20RB INHBA INHBE INSM1 IRAG1 ISL1 ITIH4 ITPRID2 JAG2 JAK3 KCNC3 KCNMB1 KDM6B KIAA0319 KLHL35 KLHL41 KLHL6 KLRB1 KRTDAP L3MBTL2 LEFTY2 LGALS7B LHFPL1 LIG4
LNP1 LOC122539214 MATN1 MCF2 MED31 MEIOC MGLL MGP MLIP MLKL MMP21 MOSMO MOSPD3 MPZL3 MRLN MSS51 MYH3 MYH6 MYO1H NAIF1 NBPF10 NBPF9 NEDD4 NETO2 NFIC
NGEF NICOL1 NLRC4 NME8 NPAS4 NPB NPIPA2 NR1I2 NRIP3 NRN1 NUDT8 ODC1 OGFOD2 OR14A16 OR52P1 OR6J1 ORC4 OSGIN2 OTOGL OVCH2 P2RX5 PACC1 PCDHB12 PDCL2 PDE12
PDGFRB PELI3 PEX11G PHOSPHO2 PID1 PIGN PIGO PIK3AP1 PITPNM3 PLBD1 PLEKHM1 PLLP PLXNA3 POM121L2 POPDC1 PORCN POU6F1 PPOX PPP1R17 PPP1R9B PRKCD PRMT8 PROK2 PRR19 PRSS16
PRSS3 PRX PSMA8 PTCD2 PTH2R PYY RAB24 RALGDS RAPGEF3 RASA4B RASAL1 RBBP9 RCSD1 RDH8 RENBP REXO5 RFPL2 RFX4 RFX5 RGPD4 RGPD8 RHBDL2 RHOT2 RNF10 RNF17
RNF182 RNF208 RNF38 RP2 RSPO2 SCN1B SEC14L5 SERF1B SERPIND1 SH3BP5L SH3RF2 SHISAL1 SKIC2 SLC12A1 SLC24A4 SLC25A45 SLC25A48 SLC26A7 SLC38A5 SLC4A11 SLC4A3 SLC60A1 SLC66A1 SMIM17 SMTNL1
SMTNL2 SMYD2 SNAI2 SP140 SPAG1 SPARCL1 SPINK6 SPIRE2 SSC5D STAC3 STC2 STK36 SULT2B1 SUSD4 SYDE1 SYNPO SYT3 TAF4 TARM1 TBKBP1 TMEM17 TMPRSS12 TNFSF13B TNK1 TOMM34
TPGS1 TREH TRIM47 TRMT44 TRMT5 TRPC3 TRPC4 TRPM6 TRPV4 TSACC TSGA10IP TSLP TSPAN11 TTYH1 TUBA8 UGGT2 UPK2 USP51 VASN VOPP1 WDR25 WNT2B WNT5A XKR5 XKR9
XKRX YOD1 ZBED6 ZBTB45 ZCWPW1 ZDHHC21 ZMYND15 ZNF181 ZNF233 ZNF333 ZNF354B ZNF442 ZNF487 ZNF502 ZNF543 ZNF598 ZNF600 ZNF658 ZNF660 ZNF696 ZNF791 ZNF888 ZPBP ZSCAN25 ZSWIM1
